Organism: Mus musculus (genes given as human orthologs)
Source: Harmonizome dataset GEO Signatures of Differentially Expressed Genes for Transcription Factor Perturbations
Set type: transcription factor perturbation
Association: gene-transcription factor associations by differential expression of gene following perturbation of transcription factor
Measurement: gene expression by microarray

Increased expression (257):
PRDX4, TMEM191C, PNPO, CD9, SHMT2, TGM2, LIMK1, PPP2R5C, ZCCHC18, SFXN1, EZH2, PSMD13, DRC1, S100A6, TBCD, HPGD, BAIAP3, SLCO2A1, COMMD5, GOLIM4, ZFTRAF1, ASRGL1, RNF32, USF2, RALB,
GZMB, GRINA, RBBP7, EMC2, CS, ASS1, SSR4, XRCC5, URM1, RBM3, TPK1, MFSD1, FUS, VDAC2, LUC7L2, EIF4B, POLR1E, SERPINC1, ATP9A, TFRC, SLC25A24, G3BP2, ENO1, PARN, UFC1,
TSPO, CPQ, ATAD3A, CYB5R3, LMNB1, DNAJB11, AHI1, LIME1, TCEA2, MTHFD2, RPA1, TNFSF14, CNDP2, AGFG1, CKS2, PALM, RNF19B, RPIA, PECR, CD52, CLEC6A, STT3B, LRATD1, EPN1, LTA,
BIK, PHGDH, TP53I13, RRP1B, PTPN1, SEPTIN9, FCGBP, CD22, NUCB2, SLC39A11, LEPROT, RORA, FYN, MTAP, DUSP6, ETF1, TMEM38B, MBD2, USP36, EIF2AK1, SLC9B2, COX5B, TMEM219, HLA-DOA, EIF4A1,
PGK1, SLC2A9, PPIC, CTPS1, HPCAL1, DNASE1L1, LYL1, VWA8, CACNG6, DPP4, PSMD2, USE1, PPP2R1B, ALDOC, CD300A, SELENOH, QDPR, NAB1, PPCDC, PANX1, RIPK3, HAUS3, SLAMF6, DHX9, MYB,
SLC19A1, PLOD2, SPPL2A, GNG10, ELOVL3, FLNA, FBXW7, SLC12A8, FOXK2, SLC39A8, TCF19, TIAM1, CDK5R1, IRAG2, RPL28, FABP5, ACSL1, ZGLP1, BMP2K, RTN4, GRK6, PLAC8, ATP6V1A, CRYBG3, AK2,
CXCL10, DOC2B, METTL27, CNP, POLR1D, PPIB, LAMC3, RILPL2, RAP1A, ITGB3BP, MRPL28, MED16, S100A4, ZNF622, NDUFA11, GOT2, KIF1B, TOP2A, RECK, GCNT1, ARID5A, IFNA7, MRPS5, PSMD12, BSCL2,
ERP44, KLHL5, JDP2, NCAM1, SLC39A6, AURKB, NDUFC1, THY1, PNP, SLC12A2, SEC61A1, GSTT2, VTI1A, AEBP2, SNTB2, PTCH1, WLS, CEMIP2, LRPAP1, MRPL48, WASHC3, COX6B1, GAS5, SMDT1, CLCN5,
TPT1, GMPPA, DUSP1, CLEC4G, S100A1, PGLS, TLE3, TXNDC17, SOCS2, TRAK1, IL6, ADSS2, M6PR, ATP5IF1, TSPAN31, KSR1, RAB37, C1QBP, MBIP, LDLRAD4, RACGAP1, POGLUT2, UBE2A, MAD2L1, RNF43,
ENDOD1, COMTD1, ABAT, CDK7, SCG5, ACTG2, RXRA, DNAJC27, B4GALT6, OGFRL1, TFPT, QARS, EDIL3, TNFSF8, CDC6, CXCR5, LGALS1, PCCB, NAA10, TNFRSF4, LARP1B, EBPL, ART3, DDX54, ITGA6,
CD5L, TOMM20, SLC52A2, PRSS16, ATP5F1C, C9orf85, ELK3

Decreased expression (356):
ITM2A, TLE4, TNXB, TRIO, MYCBP2, ITK, ID3, PRODH, WNT3, DDIT3, TIRAP, TLR7, RBL2, LZTR1, ST8SIA4, YTHDC1, SPP1, ZNF292, GNG12, IPO9, ZNF574, TTC3, FOXO1, PRP4K, PRPF38B,
AGTPBP1, SOX4, CNN3, PRKD3, CLCC1, SMC4, DIP2B, MAP3K3, TKTL1, CTNNAL1, VPREB1, SENP2, ENG, SAMSN1, SH2D1A, SERP1, GCNT2, TYRO3, HNRNPA2B1, FOXP1, MACF1, SMC6, KLF3, SELL, DPH2,
NRP1, TBATA, CAMK4, FHIP2A, JADE1, CD7, WDR26, SIRAL1, DGCR6, SLC35D1, IFT80, ATP1B1, HNRNPA3, H2AC25, ETAA1, PAG1, NR3C1, TASP1, TGFBR2, NEDD9, PPM1B, ETNK1, SAMHD1, KMT2A, METTL3,
WNT8B, ORC4, ELOVL1, AIRN, OXR1, FBXL12, RCN2, MFN1, SIRT1, IFI16, UBE2E3, TMED7, UBE2H, SRSF7, SERINC3, NADK, NFX1, GLG1, SLC12A6, PAPOLA, TLK2, PCDHA10, ZBTB16, ADCY6, MEF2A,
REV1, TGFBR1, CDK2AP2, RBMS2, CALM2, ST3GAL6, BCAP31, STXBP2, LEF1, CCDC71L, CD247, PEX6, CSPP1, SEMA3B, UBR4, CHTOP, RFTN2, IFNAR1, SOAT1, RBM6, MAGT1, BRWD1, AKR7A2, NFE2L3, HAAO,
GRAMD2B, SEPTIN4, NT5C3A, FSIP1, SLC2A3, TSPAN13, ZC3H10, ZNF638, ERC1, TTC28, COX16, AP2A2, H2BC4, REXO4, CP, PENK, ZFP2, EDRF1, ASB13, PCID2, GRAMD1A, RGL3, EYA4, EIF5, ZW10,
GABARAPL2, NEDD4, PHIP, CBLL1, LYSMD3, RORC, VPS41, PCMTD2, ADCY9, SET, MAPK14, MRPS11, TBX21, UFSP1, PKNOX1, EIF4EBP2, BABAM2, CHDH, NEURL1, BACH2, ZNF281, CNOT4, RNF166, BICD2, YY1,
SLC45A2, NDUFA12, SORCS2, PJA1, KPNA4, SLC27A4, PHF1, JAK1, SEPTIN6, PTPRF, ACSS1, VAMP4, KANSL2, CLK4, XPO1, PFDN5, SERPINE2, TOX4, IL7R, CBX2, BRD8, NRIP1, SMC5, POLE4, AEBP1,
KLF7, USP34, CRHR1, KDM5B, TRIM59, HUWE1, SF1, RBM14, SESN3, KCNJ8, RNF114, SRPK1, TBC1D1, VCF1, BRCC3, YME1L1, MLLT3, CSF1, TSSK2, OTUD5, SLCO3A1, PIP5K1B, ARHGEF18, RAPGEF6, SLC7A2,
MCOLN3, JMJD1C, RNF103, RCOR1, GNAI2, KLRG1, APOBR, REG3A, SLC31A2, DYNLT1, GNB1, TOR1AIP2, TXK, RFK, NT5C3B, IFNG, CCNG2, PELI1, RBM39, SLC25A51, CDC37, ZBTB48, AQP9, ATF7IP, SAMD11,
PSMD9, WDR43, LTV1, NDUFAF7, BCAP29, IPO5, CTSE, NEK7, MARCKSL1, CD38, AHNAK, NDUFV2, RMP64, MFSD6, MRPS16, CPT1B, IGF2-AS, LGALSL, CYP3A7, BMP7, MXD4, IFITM2, DDRGK1, FDX1, FIGNL1,
IL3, TNS1, CCNB1, EIF3I, RPS10, ZNF235, FABP9, HNRNPAB, TNFSF11, PITPNA, NFS1, RIOX2, HTATIP2, BOLA2, BCS1L, CRMP1, PIP5K1A, TMEM126A, RALGDS, PBX4, ABHD4, HIPK2, TTC39B, NUDT14, G6PC3,
ETFA, MRPL17, TSLIG3C, TK1, PNO1, PRKCB, DYNLT3, MSH3, B3GNT2, RAPGEF1, MPC1, ACADL, GSR, SLC25A4, CD74, WHR1, PMAIP1, NUBP1, SIN3B, PLSCR1, DTL, MYO5A, VIM, MRPL52, COMMD4,
CREB3, F2RL1, APRT, DSCAM, ETFB, REXO2, ETS1, OTULIN, RCC1, SUMO3, CCDC88C, KLHDC2, ZNRF2, COX6C, KIAA0232, KRT6B, RRM2, MYO1G, SEC14L1, BLMH, BLVRA, WIPI1, CIRBP, RSPH3, GNA13,
GCSH, DENND2D, CDH17, TRAPPC1, PRPF19, ACP1

Gene set: gata3_22922362_treg_cd4poscd25posyfppos_lof_mouse_gpl8321_gse39864
Study: GSE39864
Link: http://www.ncbi.nlm.nih.gov/geo/query/acc.cgi?acc=GSE39864
